Organism: Homo sapiens
Source: Enrichr library LINCS L1000 Chem Pert
Set type: genes differentially expressed after treatment with a drug or compound
Resource: https://clue.io/

Up-regulated or higher (187):
AAMDC, ABCA1, ADD3, ADGRF5, ADH1B, AIF1, ALDH5A1, ALG8, ALOX5AP, ANGPTL2, AOC1, AQP1, AQP3, AQP9, ASAH1, ASPN, ATF3, ATXN1, BCAM, BCHE, BNIP3L, CA4, CADM1, CCL4, CCL5,
CD36, CD3D, CD74, CD8A, CD9, CDC42, CDH11, CFB, CH25H, CHI3L1, CLC, CLEC7A, CLIC2, CLU, COL11A1, COL1A2, COL3A1, COL6A1, COL6A3, COLEC12, COXFA4L2, CP, CPA3, CSF2RB, CST7,
CTSB, CTSC, CTSV, CXADR, CYBB, DAB2, DACH1, DDR2, DSP, ECM2, EDNRA, EFNB2, EGFL6, EGR1, EIF5A, ENPP1, ENPP2, EPHA3, EPHX1, F13A1, F8, FCER1G, FCGR3B, FMO2, FOLR1,
FOS, FOSB, FRY, FRZB, GATAD1, GDPD5, GNLY, GPM6A, GPNMB, GPR137B, GPRASP1, GPX3, GUSBP3, HCAR3, HEY1, HIP1, ID4, IDS, IFI44, IFI6, IFITM1, IGFBP7, IL1R1, IL7R, ISG15,
ISYNA1, JAM2, LAMP2, LAMP3, LCN2, LGALS3, LOC100170939, LOC100272216, LRRC17, LYN, MEIS1, MFAP2, MMP12, MMP19, MMP9, MPPED2, MT1F, MXI1, MXRA7, MYCN, NEBL, NKG7, NOTCH3, NPIPB3, NQO2,
NR1D2, OLR1, PAK6, PCP4, PCYOX1, PDGFD, PDGFRA, PEG3, PI3, PLBD1, PLPBP, PLS3, PLVAP, PLXDC1, PODXL, PRDX2, PRKCI, PTN, PTPRC, RCBTB2, REEP5, RGS5, RPL31, RPS5, RSAD2,
SAMSN1, SEL1L3, SELENOP, SERINC5, SERPINF1, SFRP4, SH2D1A, SKP1, SLC16A2, SLCO2A1, SLIT2, SPARCL1, SPP1, STC1, STT3A, SULF1, TCF4, TEK, THBD, THY1, TIMP3, TMEM14B, TPP1, TRA2A, TRBC1,
TREM1, TSPAN6, TSPAN7, TUBB2A, TUSC3, TYROBP, VDAC1, VEGFA, ZNF136, ZNF264, ZNF91, ZSCAN18

Down-regulated or lower (77):
ADGRG6, AHNAK, ALDH1A1, ARNT2, ARPP19, ATP1B1, ATP2A2, AURKA, CANT1, CCNA2, CDC20, CDC42EP4, CDCA4, CLTC, CSTF1, DCK, DDIT4, DKK1, DNAJB1, DTL, ECT2, FBL, GABRP, GRB7, HNRNPA1,
HOXC6, HSPA8, IGFBP4, IMP3, IRS2, JADE2, KIF14, KIF2A, KRT15, LASP1, LBR, MAPKAPK2, MBNL1, MED1, MSLN, NPY1R, NUP85, PCNA, PDE4B, PSMD12, PSMD3, PUM1, RAB22A, RAB4A, RAE1,
RGS2, RNPS1, SCAND1, SEC24B, SEPTIN9, SERPINB5, SFN, SLC38A2, SPINK1, SPTBN1, TBL1XR1, TCF12, TCN1, TFF1, TGFBR2, TIMM9, TM4SF1, TM4SF4, TNFRSF1A, TOP2A, TXLNA, UBE2I, USP1, USP22, VPS28,
XBP1, ZFP36L2

Gene list: LJP006 HCC515 24H-BMS-387032-10
